Myeloid-Targeted Immunotherapies Act Synergy GSE108753 1
Mus musculus, Enrichr library RNAseq Automatic GEO Signatures Mouse

Study: GSE108753
Set type: genes differentially expressed between conditions of a GEO RNA-seq study

Up-regulated or higher (250):
Lgals1 Tbxas1 Ergic3 Dnajc3 Plek2 Sord Efna5 Uba3 Procr Egr2 Serpina3f Trip13 Comp Osgin2 Ptp4a1 Tcaf2 Egr1 Rpa1 Parpbp Myo6 Tasl2 Cfp Ccnl1 Gphr Gm26992
Exoc3l4 Atg12 Stmn1 Lat2 Csprs Klrb1b Spint1 Spry2 Ccl12 Gpr155 Bhlhe40 Cd72 Msh2 Nudt12 C1qb Cd9 Gm29216 Mfge8 Atp1b2 Ifng Tra2b Capn5 Cd82 Anp32e mt-Co1
Ramac Serpinf2 Cldn9 B3gnt7 Vrk1 Pla2g5 Trf Cttnbp2nl Nfkbiz Slc25a4 Gpr171 Ddx3x Atp6ap2 Rasgrp3 Prr11 Ccl3 Ubc Ccl4 Clec5a Cd209d Taf7 Piga Tpx2 Atf3 Hspa5
Rab3il1 Qpct Gcm2 Cops6 Smim14 Abcf2 Mfsd11 Ccdc47 Zfp438 Wdr11 mt-Nd1 H2-M2 Pomc Srsf5 F2rl2 Tspan4 Btg1 Hbegf Rnf113a2 Mtrnr2l7 P2rx2 Uchl5 Lgals3 Fads1 Cma1
Epcam Ifnb1 Dhrs3 Ipo8 Map2 Tspan8 Alox5 Ptgr1 F2r Osm Cdk19 Gm2287 Sucnr1 Ifrd1 Cxcl2 Rapgef5 Gm8797 Nceh1 Scimp Gpr149 Klrd1 Cd200r3 Syngr3 Csf3 Gla
Klrc3 Tuba1c H3f3b Sgk1 Thbs1 Sprr2a3 Mgl2 Ier3 Sil1 Iigp1c Jun Arfgef3 Rnf180 Hars1 Spp1 Garin4 Tfrc Serpinb6a Tgif1 Acp5 Scp2 Zfp773 Trim3 Lzts1 Pim3
Apex1 Fcgr2b Ubb Fam167b Cyb561a3 Matn2 mt-Cytb Cenpf Gsn Dpep2 Rnasel Csrnp1 Itih5 Nfkbia Zfp599 Rbp4 Slc30a7 Entrep1 Cd207 Ltc4s Tlr2 Mfsd1 Heyl Lrrc58 Hpgds
Ccrl2 Mmp12 Dct Spcs3 Fkbp1a Eif5a Ing3 mt-Atp6 Tnf Gadd45b Pim1 Herc4 Prss12 Gm10182 Fkbp10 2410137M14Rik Lmna Cyp4f37 Gask1b Gdi2 Fam149a Sprr2d Ppp1r15a Gpx3 Edn1
Tnfaip3 Prnp Mterf2 Adsl H2-M5 Sall2 Pum3 Fosb Septin3 Tmed3 Pex19 Cerk Emp2 Spin2c Kif11 Plet1 H2-Oa Dusp2 Dok2 Cldn1 Tmem9b Pak1 Havcr2 Fos Serp1
Nedd4 H2-DMb2 Cideb Apoc2 Trp53i11 Gdf3 Junb Gtpbp10 Sft2d2 Casp6 Naga Mcm4 Ccl24 Arhgap11a Apoe Ccl2 Ffar2 Xlr Ccl7 Mt1 Cdh1 Map4k5 Cox5a Camk1 Creb5

Down-regulated or lower (250):
E030018B13Rik, Gm8369, Fyb1, Tars3, Rprd1a, Nr1h3, H1f4, Tspan14, Fabp4, Elf4, Uty, Gm2897, Notch2, Efcab9, Adig, Hook3, Ufsp2, Ifi47, Hbb-bs, Spocd1, Afp, Ace, Zfp217, Gm4468, Ncf1,
G0s2, Rarg, Fgr, Samhd1, Prex1, Esrp1, Krt80, Rsad2, Nopchap1, H1f5, Kmt2d, Gm16531, Flna, Zfp638, Ikzf4, Plcg2, Smg8, Retnlg, Sod3, Plac8, Ifit3, Cmas, Ogt, Neurl1b, Gvin3,
Ino80, H1f3, Pik3ap1, Inpp4a, Ifi213, Plekho2, Oas3, Ccnl2, C5ar2, Gm21370, Plpp7, Sirpd, Leng8, Nhsl2, Arrdc2, Eif2s3y, Smad3, Ifitm3, Cep112, Crk, Gbp3, Fes, Luc7l3, Slfn4, Fzr1,
Adamdec1, Gfi1b, Zfp710, Nabp1, Hba-a2, Gm12229, Ptprc, Trat1, Adgre5, Hps3, Ampd3, Tcirg1, Ptk2b, Gopc, Hba-a1, Gvin1, Cdc42ep4, Slfn2, Galnt9, Tm6sf1, Zfp592, Vcpip1, Aacs, Myo1f, Mroh1,
Grk3, Rint1, Spic, Cd300lb, Prg2, Ifit2, Clcn6, Patl1, Irf7, B3galt2, Stk10, Gm12036, Ncoa1, Tubb1, Gm18301, Nfam1, Syk, Ddx3y, Usp18, Hectd4, Armcx6, Fhip2a, Camkk2, Tut7, Ddhd1,
Irf1, Pwwp3a, Ifi209, Pacs2, Ikbkb, Gm4017, Ric1, Tyk2, Psg16, Ip6k1, Gapt, Akap7, Mrtfa, Parp11, Dusp6, Bahcc1, Pde7b, Rtp4, Strip2, Acp6, Zscan20, Cebpg, Klf2, Btaf1, Ythdf3,
Kctd4, Gm11346, Birc3, Ms4a4c, Stat1, Rin3, Treml4, Lbp, Nfkb1, 6430548M08Rik, AI607873, Serpina11, Ist1, Prkcd, Casp1, Kat6b, Sirpb1c, Ifit1, Fabp3, Tnfrsf1a, Ms4a6b, Gm19040, Pik3r6, Samd9l, Ago3,
Clock, Acta1, Ddit4, Fabp5, Mat2a, Stard5, Hcfc1, Il16, Ucp2, Slx4ip, Art2a, Ifih1, Trmt1l, Ikzf1, Atf7ip, Ly6e, Atg4d, Nlrc5, Ptgir, Rerg, Helb, Oasl1, Dnah2, Stat2, Dlgap4,
Ifi211, Setd2, Irgm2, Zbed4, Slc19a2, Daxx, Klra2, Il17ra, Zyx, Sycp1, Rasgrp4, Ifit1bl1, Gvin2, Naa16, Fgd4, Snx10, Eif4g3, 9930111J21Rik2, Myo1g, Themis2, Igtp, Hbb-bt, Adar, Nbeal2, Mefv,
Wdr13, Slain2, Arrdc3, Calhm2, Tmpo, Sirpb1b, Idi1, Klf3, Vmp1, Kdm5d, Lrp1, Scarb1, Acer3, Appl2, Sbno2, Rnf213, Nufip2, Ifi204, Pik3r5, Slfn1, Myo9b, Tnfrsf11a, Irf5, Zfp668, Rbm12b2
